Organism: Homo sapiens
Source: Harmonizome dataset CMAP Signatures of Differentially Expressed Genes for Small Molecules
Set type: small molecule perturbation
Association: gene-small molecule associations by differential expression of gene following small molecule perturbation
Measurement: gene expression by microarray

Increased expression (98):
- ABCC2 (ATP binding cassette subfamily C member 2)
- ABCD1 (ATP binding cassette subfamily D member 1)
- AGRP (agouti related neuropeptide)
- ALDH1L1 (aldehyde dehydrogenase 1 family member L1)
- ALDH7A1 (aldehyde dehydrogenase 7 family member A1)
- APC (APC regulator of Wnt signaling pathway)
- ASIC4 (acid sensing ion channel subunit family member 4)
- BIRC3 (baculoviral IAP repeat containing 3)
- C19orf73 (chromosome 19 open reading frame 73)
- C2orf72 (chromosome 2 open reading frame 72)
- CAPN9 (calpain 9)
- CD209 (CD209 molecule)
- CDKL1 (cyclin dependent kinase like 1)
- CFAP410 (cilia and flagella associated protein 410)
- CLIC5 (CLIC family member 5)
- COL4A6 (collagen type IV alpha 6 chain)
- COX6A2 (cytochrome c oxidase subunit 6A2)
- CXCL8 (C-X-C motif chemokine ligand 8)
- CYP2A7 (cytochrome P450 family 2 subfamily A member 7)
- DEPDC5 (DEP domain containing 5, GATOR1 subcomplex subunit)
- DLGAP4 (DLG associated protein 4)
- DLK2 (delta like non-canonical Notch ligand 2)
- DOK2 (docking protein 2)
- DOK5 (docking protein 5)
- DPF1 (double PHD fingers 1)
- ELP6 (elongator acetyltransferase complex subunit 6)
- FILIP1L (filamin A interacting protein 1 like)
- GJB3 (gap junction protein beta 3)
- GRIK5 (glutamate ionotropic receptor kainate type subunit 5)
- GUK1 (guanylate kinase 1)
- H1-6 (H1.6 linker histone, cluster member)
- HABP2 (hyaluronan binding protein 2)
- HAMP (hepcidin antimicrobial peptide)
- HDLBP (high density lipoprotein binding protein)
- HOXB2 (homeobox B2)
- HS3ST2 (heparan sulfate-glucosamine 3-sulfotransferase 2)
- IFFO1 (intermediate filament family orphan 1)
- IGFBP5 (insulin like growth factor binding protein 5)
- IL1B (interleukin 1 beta)
- IL2 (interleukin 2)
- IMPG2 (interphotoreceptor matrix proteoglycan 2)
- INHBA (inhibin subunit beta A)
- INSL4 (insulin like 4)
- JAM3 (junctional adhesion molecule 3)
- KCNK12 (potassium two pore domain channel subfamily K member 12)
- KLHL22 (kelch like family member 22)
- L3MBTL1 (L3MBTL histone methyl-lysine binding protein 1)
- LAMB4 (laminin subunit beta 4)
- LINC00597 (long independently transcribed non-coding RNA 597)
- LRRN3 (leucine rich repeat neuronal 3)
- MAP2K7 (mitogen-activated protein kinase kinase 7)
- MAST3 (microtubule associated serine/threonine kinase 3)
- MFAP5 (microfibril associated protein 5)
- MMP3 (matrix metallopeptidase 3)
- NDUFAF5 (NADH:ubiquinone oxidoreductase complex assembly factor 5)
- NPTXR (neuronal pentraxin receptor)
- NUDT7 (nudix hydrolase 7)
- NXPH3 (neurexophilin 3)
- OVOL1 (ovo like transcriptional repressor 1)
- P2RY1 (purinergic receptor P2Y1)
- PCDHGA8 (protocadherin gamma subfamily A, 8)
- PDCD2 (programmed cell death 2)
- PEG10 (paternally expressed 10)
- PIN1P1 (peptidylprolyl cis/trans isomerase, NIMA-interacting 1 pseudogene 1)
- PLEKHF1 (pleckstrin homology and FYVE domain containing 1)
- POF1B (POF1B actin binding protein)
- PRB1 (proline rich protein BstNI subfamily 1)
- PSG1 (pregnancy specific beta-1-glycoprotein 1)
- PTPN21 (protein tyrosine phosphatase non-receptor type 21)
- PTPRM (protein tyrosine phosphatase receptor type M)
- RGS20 (regulator of G protein signaling 20)
- RND2 (Rho family GTPase 2)
- RNF126P1 (ring finger protein 126 pseudogene 1)
- RPL10 (ribosomal protein L10)
- RPL7 (ribosomal protein L7)
- RUNX1 (RUNX family transcription factor 1)
- S100A13 (S100 calcium binding protein A13)
- S100A7 (S100 calcium binding protein A7)
- S100A8 (S100 calcium binding protein A8)
- SIDT2 (SID1 transmembrane family member 2)
- SLC24A3 (solute carrier family 24 member 3)
- SOCS3 (suppressor of cytokine signaling 3)
- SPINK1 (serine peptidase inhibitor Kazal type 1)
- SPON2 (spondin 2)
- SRGAP3 (SLIT-ROBO Rho GTPase activating protein 3)
- STEAP4 (STEAP4 metalloreductase)
- TCF3 (transcription factor 3)
- TECPR2 (tectonin beta-propeller repeat containing 2)
- TGFBR2 (transforming growth factor beta receptor 2)
- TONSL (tonsoku like, DNA repair protein)
- TREX1 (three prime repair exonuclease 1)
- UBA6 (ubiquitin like modifier activating enzyme 6)
- VIM (vimentin)
- VIPR1 (vasoactive intestinal peptide receptor 1)
- VN1R1 (vomeronasal 1 receptor 1)
- WNT16 (Wnt family member 16)
- ZNF613 (zinc finger protein 613)
- ZSWIM1 (zinc finger SWIM-type containing 1)

Decreased expression (99):
- NT5E (5'-nucleotidase ecto)
- TRIP10 (thyroid hormone receptor interactor 10)
- TINF2 (TERF1 interacting nuclear factor 2)
- VARS1 (valyl-tRNA synthetase 1)
- ZSCAN26 (zinc finger and SCAN domain containing 26)
- APBB3 (amyloid beta precursor protein binding family B member 3)
- MCOLN3 (mucolipin TRP cation channel 3)
- TAF15 (TATA-box binding protein associated factor 15)
- PAQR6 (progestin and adipoQ receptor family member 6)
- SERPINE2 (serpin family E member 2)
- DCAF13 (DDB1 and CUL4 associated factor 13)
- LIN7B (lin-7 cell polarity scaffold B)
- IRAK4 (interleukin 1 receptor associated kinase 4)
- TM7SF3 (transmembrane 7 superfamily member 3)
- DOLPP1 (dolichyldiphosphatase 1)
- RANGAP1 (Ran GTPase activating protein 1)
- INCENP (inner centromere protein)
- EEF2KMT (eukaryotic elongation factor 2 lysine methyltransferase)
- IPPK (inositol-pentakisphosphate 2-kinase)
- SPHK1 (sphingosine kinase 1)
- NOL6 (nucleolar protein 6)
- FAAP100 (FA core complex associated protein 100)
- MAP3K1 (mitogen-activated protein kinase kinase kinase 1)
- STK16 (serine/threonine kinase 16)
- PIGL (phosphatidylinositol glycan anchor biosynthesis class L)
- ARHGAP45 (Rho GTPase activating protein 45)
- PRSS22 (serine protease 22)
- PARD6A (par-6 family cell polarity regulator alpha)
- MAGI1 (membrane associated guanylate kinase, WW and PDZ domain containing 1)
- RPS6KA4 (ribosomal protein S6 kinase A4)
- FSTL3 (follistatin like 3)
- CBL (Cbl proto-oncogene)
- ABLIM3 (actin binding LIM protein family member 3)
- CHST11 (carbohydrate sulfotransferase 11)
- BCL9 (BCL9 transcription coactivator)
- ADAM15 (ADAM metallopeptidase domain 15)
- FKBP5 (FKBP prolyl isomerase 5)
- CGA (glycoprotein hormones, alpha polypeptide)
- FSD1 (fibronectin type III and SPRY domain containing 1)
- XYLT2 (xylosyltransferase 2)
- MMP9 (matrix metallopeptidase 9)
- ZBTB6 (zinc finger and BTB domain containing 6)
- ACSL4 (acyl-CoA synthetase long chain family member 4)
- SLC22A4 (solute carrier family 22 member 4)
- TRABD (TraB domain containing)
- KMT5A (lysine methyltransferase 5A)
- STAG3L1 (STAG3 cohesin complex component like 1 (pseudogene))
- MALL (mal, T cell differentiation protein like)
- PLEKHO1 (pleckstrin homology domain containing O1)
- ZNF226 (zinc finger protein 226)
- ASPHD1 (aspartate beta-hydroxylase domain containing 1)
- NRSN2 (neurensin 2)
- NME5 (NME/NM23 family member 5)
- CYP1A1 (cytochrome P450 family 1 subfamily A member 1)
- RAB11FIP5 (RAB11 family interacting protein 5)
- MUL1 (mitochondrial E3 ubiquitin protein ligase 1)
- CMKLR2 (chemerin chemokine-like receptor 2)
- IL15RA (interleukin 15 receptor subunit alpha)
- CASP3 (caspase 3)
- R3HCC1L (R3H domain and coiled-coil containing 1 like)
- CCDC85C (coiled-coil domain containing 85C)
- CYP2R1 (cytochrome P450 family 2 subfamily R member 1)
- SMYD5 (SMYD family member 5)
- GABPA (GA binding protein transcription factor subunit alpha)
- ARAF (A-Raf proto-oncogene, serine/threonine kinase)
- ZNHIT2 (zinc finger HIT-type containing 2)
- CISH (cytokine inducible SH2 containing protein)
- XAB2 (XPA binding protein 2)
- GALNT12 (polypeptide N-acetylgalactosaminyltransferase 12)
- ARID3B (AT-rich interaction domain 3B)
- ZNF286A (zinc finger protein 286A)
- PPT2 (palmitoyl-protein thioesterase 2)
- RPAP1 (RNA polymerase II associated protein 1)
- PACS1 (phosphofurin acidic cluster sorting protein 1)
- THRAP3 (thyroid hormone receptor associated protein 3)
- MVD (mevalonate diphosphate decarboxylase)
- ITPRID2 (ITPR interacting domain containing 2)
- PCF11 (PCF11 cleavage and polyadenylation factor subunit)
- CYP20A1 (cytochrome P450 family 20 subfamily A member 1)
- CNNM4 (cyclin and CBS domain divalent metal cation transport mediator 4)
- ETAA1 (ETAA1 activator of ATR kinase)
- AXIN1 (axin 1)
- IFI27 (interferon alpha inducible protein 27)
- RTL10 (retrotransposon Gag like 10)
- C14orf93 (chromosome 14 open reading frame 93)
- WBP2 (WW domain binding protein 2)
- CLCN5 (Cl-/H+ antiporter 5)
- NECAB3 (N-terminal EF-hand calcium binding protein 3)
- DYRK4 (dual specificity tyrosine phosphorylation regulated kinase 4)
- LRIG1 (leucine rich repeats and immunoglobulin like domains 1)
- DEAF1 (DEAF1 transcription factor)
- ZNF778 (zinc finger protein 778)
- TRMU (tRNA mitochondrial 2-thiouridylase)
- DHX57 (DExH-box helicase 57)
- HLA-DRB1 (major histocompatibility complex, class II, DR beta 1)
- POMT2 (protein O-mannosyltransferase 2)
- PRKX (protein kinase cAMP-dependent X-linked catalytic subunit)
- CHKB (choline kinase beta)
- PIGZ (phosphatidylinositol glycan anchor biosynthesis class Z (Gwada blood group))

Gene list: bezafibrate-4999
